Organism: Homo sapiens
Source: Enrichr library RummaGEO DrugPerturbations 2025
Set type: genes differentially expressed after treatment with a drug or compound
Resource: https://rummageo.com/

Up-regulated or higher (18):
- ABHD6 (abhydrolase domain containing 6, acylglycerol lipase)
- CCDC61 (coiled-coil domain containing 61)
- CDRT4 (CMT1A duplicated region transcript 4)
- CEP192 (centrosomal protein 192)
- CHKA (choline kinase alpha)
- CYP1A1 (cytochrome P450 family 1 subfamily A member 1)
- FOSB (FosB proto-oncogene, AP-1 transcription factor subunit)
- IRS2 (insulin receptor substrate 2)
- KAT6B (lysine acetyltransferase 6B)
- NUP37 (nucleoporin 37)
- OR2A5 (olfactory receptor family 2 subfamily A member 5)
- PAQR4 (progestin and adipoQ receptor family member 4)
- PCNT (pericentrin)
- PKM (pyruvate kinase M1/2)
- SAFB (scaffold attachment factor B)
- SLC26A6 (solute carrier family 26 member 6)
- SNRNP48 (small nuclear ribonucleoprotein U11/U12 subunit 48)
- ZFYVE19 (zinc finger FYVE-type containing 19)

Down-regulated or lower (27):
- AADAT (aminoadipate aminotransferase)
- AMIGO2 (adhesion molecule with Ig like domain 2)
- ASIC4 (acid sensing ion channel subunit family member 4)
- ATP2B1 (ATPase plasma membrane Ca2+ transporting 1)
- BATF3 (basic leucine zipper ATF-like transcription factor 3)
- CAPSL (calcyphosine like)
- CCL4L2 (C-C motif chemokine ligand 4 like 2)
- CD48 (CD48 molecule)
- CYP21A2 (cytochrome P450 family 21 subfamily A member 2)
- EPHX4 (epoxide hydrolase 4)
- FIBCD1 (fibrinogen C domain containing 1)
- GLRA3 (glycine receptor alpha 3)
- GRB10 (growth factor receptor bound protein 10)
- HMCN1 (hemicentin 1)
- ICAM1 (intercellular adhesion molecule 1)
- IL23A (interleukin 23 subunit alpha)
- MARCHF5 (membrane associated ring-CH-type finger 5)
- OPLAH (5-oxoprolinase, ATP-hydrolysing)
- P2RX7 (purinergic receptor P2X 7)
- PI4K2B (phosphatidylinositol 4-kinase type 2 beta)
- PLAGL2 (PLAG1 like zinc finger 2)
- POU2F3 (POU class 2 homeobox 3)
- RASSF3 (Ras association domain family member 3)
- RNLS (renalase, FAD dependent amine oxidase)
- RORA (RAR related orphan receptor A)
- STX5 (syntaxin 5)
- YME1L1 (YME1 like 1 ATPase)

Set: GSE210476 2 V 5 RUTAECARPINE HUMAN
Study: GSE210476
